Organism: Homo sapiens
Source: Harmonizome dataset NIBR DRUG-seq U2OS MoA Box Gene Expression Profiles
Set type: drug perturbation
Association: gene-drug perturbation associations by differential expression of gene following drug perturbation
Measurement: gene expression by RNA-seq

Increased expression (130):
RPL35, RPL36, TMEM258, S100A6, FAU, RPS19, LGALS1, S100A2, RPLP2, UQCR11, RPS16, RPS10, UXT, UBC, COX5B, RPS26, RPS15, BOLA2B, RPL28, RPS3, NDUFB11, ELOB, C12orf57, NME1-NME2, COX6A1,
DDTL, RPS5, RPL18A, RPL13A, C19orf33, COX6B1, RPS9, MRPL52, NENF, PFDN5, COX8A, MRPL41, COX7A2, TIMM10, EGR2, SSR4, GSTP1, UBA52, NDUFA11, RNF181, NDUFB9, NDUFB7, S100A9, RPL8, LAMTOR4,
SELENOW, SNU13, PSMB6, RPS18, RPL30, BLVRB, MZT2B, NDUFA3, NBEAL1, NDUFC2, RPL18, SIVA1, MRPL14, NDUFA13, CHCHD2, NAA38, MRPL13, CENPX, NDUFS6, SERF2, RPS14, RPL15, FES, GUK1, NNMT,
RPSA, ZNF90, CORO7-PAM16, NDUFA2, BLOC1S1, EIF3K, UQCR10, POLR2L, MGST3, ZNF749, ATP5MF, CCDC167, NDUFB2, GPX4, RPL34, ZNHIT1, PTRHD1, OAZ1, UBB, LSM7, SMDT1, RPL12, RPS7, OST4, NME1,
LAGE3, TOMM5, PHPT1, GSTO1, RPL35A, SSNA1, PSMA7, TFDP1, GPX1, FTL, DPM3, NDUFAF8, YIF1A, METTL26, NDUFS5, UQCC2, SNRPD2, RPS28, TMEM219, CISD3, NAA10, TMEM205, DTYMK, NDUFB8, TIMM8B,
RPL10A, TSTD1, MTLN, EDF1, IFITM3

Decreased expression (8):
- NFKBIA (NFKB inhibitor alpha)
- RBPJ (recombination signal binding protein for immunoglobulin kappa J region)
- RXYLT1 (ribitol xylosyltransferase 1)
- INTS4 (integrator complex subunit 4)
- WTAP (WT1 associated protein)
- KPNB1 (karyopherin subunit beta 1)
- UBAP2 (ubiquitin associated protein 2)
- SAV1 (salvador family WW domain containing protein 1)

Gene list: BE-46-FY47_0.01uM
Dose=0.01uM, N-Desmethylclozapine, Dopamine D2 Receptor Partial Agonists;Dopamine D3 Partial Agonists;Muscarinic M1 Agonists;5-HT2A Inverse Agonists targeting CHRM1, DRD2, DRD3, HTR2A (Novartis, 135409468)
Link: https://pubchem.ncbi.nlm.nih.gov/compound/135409468
